Organism: Homo sapiens
Source: Enrichr library LINCS L1000 Chem Pert
Set type: genes differentially expressed after treatment with a drug or compound
Resource: https://clue.io/

Up-regulated or higher (64):
- FUBP1 (far upstream element binding protein 1)
- FBXO9 (F-box protein 9)
- APIP (APAF1 interacting protein)
- HAVCR1 (hepatitis A virus cellular receptor 1)
- EIF5A (eukaryotic translation initiation factor 5A)
- DNAJB2 (DnaJ heat shock protein family (Hsp40) member B2)
- RPL18 (ribosomal protein L18)
- EPCAM (epithelial cell adhesion molecule)
- CRYGC (crystallin gamma C)
- LMO4 (LIM domain only 4)
- PROS1 (protein S)
- RECK (reversion inducing cysteine rich protein with kazal motifs)
- ALDH18A1 (aldehyde dehydrogenase 18 family member A1)
- PRR14 (proline rich 14)
- CRBN (cereblon)
- PPIA (peptidylprolyl isomerase A)
- TEAD3 (TEA domain transcription factor 3)
- TDRD3 (tudor domain containing 3)
- WFDC8 (WAP four-disulfide core domain 8)
- PLCE1 (phospholipase C epsilon 1)
- BUB1 (BUB1 mitotic checkpoint serine/threonine kinase)
- SOX11 (SRY-box transcription factor 11)
- DCAF11 (DDB1 and CUL4 associated factor 11)
- DPF2 (double PHD fingers 2)
- REEP4 (receptor accessory protein 4)
- RPA1 (replication protein A1)
- ZNF451 (zinc finger protein 451)
- SORBS3 (sorbin and SH3 domain containing 3)
- HK1 (hexokinase 1)
- NUS1P3 (NUS1 pseudogene 3)
- CYLD (CYLD lysine 63 deubiquitinase)
- ACO2 (aconitase 2)
- DTNA (dystrobrevin alpha)
- ADH5 (alcohol dehydrogenase 5 (class III), chi polypeptide)
- ARHGAP32 (Rho GTPase activating protein 32)
- EYA2 (EYA transcriptional coactivator and phosphatase 2)
- GUF1 (GTP binding elongation factor GUF1)
- ARHGAP33 (Rho GTPase activating protein 33)
- DBP (D-box binding PAR bZIP transcription factor)
- CLEC7A (C-type lectin domain containing 7A)
- PDE4DIP (phosphodiesterase 4D interacting protein)
- TP53BP1 (tumor protein p53 binding protein 1)
- PLEKHH3 (pleckstrin homology, MyTH4 and FERM domain containing H3)
- KNG1 (kininogen 1)
- KRTAP1-1 (keratin associated protein 1-1)
- NPHP4 (nephrocystin 4)
- ADCY9 (adenylate cyclase 9)
- EVI5 (ecotropic viral integration site 5)
- NPEPL1 (aminopeptidase like 1)
- HBB (hemoglobin subunit beta)
- HFE (homeostatic iron regulator)
- PPFIBP2 (PPFIB scaffold protein 2)
- ITGA8 (integrin subunit alpha 8)
- GTF2H2B (general transcription factor IIH subunit 2B (pseudogene))
- EIF3M (eukaryotic translation initiation factor 3 subunit M)
- NOX1 (NADPH oxidase 1)
- ADCY1 (adenylate cyclase 1)
- GJD2 (gap junction protein delta 2)
- CRYGB (crystallin gamma B)
- ATP6V0E1 (ATPase H+ transporting V0 subunit e1)
- RREB1 (ras responsive element binding protein 1)
- BMP7 (bone morphogenetic protein 7)
- PKLR (pyruvate kinase L/R)
- TRIM13 (tripartite motif containing 13)

Down-regulated or lower (22):
- RNMT (RNA guanine-7 methyltransferase)
- NRG1 (neuregulin 1)
- EIF4EBP2 (eukaryotic translation initiation factor 4E binding protein 2)
- CD7 (CD7 molecule)
- CHRD (chordin)
- ATXN7L1 (ataxin 7 like 1)
- NOSIP (nitric oxide synthase interacting protein)
- DNAI2 (dynein axonemal intermediate chain 2)
- ANKRA2 (ankyrin repeat family A member 2)
- BAHD1 (bromo adjacent homology domain containing 1)
- BAZ2A (bromodomain adjacent to zinc finger domain 2A)
- ADGRB1 (adhesion G protein-coupled receptor B1)
- ASGR1 (asialoglycoprotein receptor 1)
- EIF4E2 (eukaryotic translation initiation factor 4E family member 2)
- CACNB2 (calcium voltage-gated channel auxiliary subunit beta 2)
- AGXT (alanine--glyoxylate aminotransferase)
- ATP2C1 (ATPase secretory pathway Ca2+ transporting 1)
- NR0B1 (nuclear receptor subfamily 0 group B member 1)
- HLF (HLF transcription factor, PAR bZIP family member)
- AHNAK (AHNAK nucleoprotein)
- RNPS1 (RNA binding protein with serine rich domain 1)
- HLTF (helicase like transcription factor)

Set: CPC014 MCF7 6H-BRD-K14880289-10.0
